Organism: Homo sapiens
Source: Enrichr library LINCS L1000 Chem Pert
Set type: genes differentially expressed after treatment with a drug or compound
Resource: https://clue.io/

Up-regulated or higher (81):
AMT, AMZ2, ANKRD12, ARHGAP12, ATF7IP2, ATP2B2, B3GALT1, BIN1, BIRC3, CAPZA2, CASKIN2, CD44, CD81, CD84, CD8B, CLN3, COPZ2, CRB1, DCAF8, DDX60, DEXI, DICER1, DPT, DTL, DTNA,
DUSP7, EP300, ERGIC3, ERLIN1, FN1, FPGS, GNAS, HAVCR1, HEBP1, HLTF, HSPA13, HSPG2, HSPH1, HTR5A, IFNA2, IGHM, IL17RC, IL6ST, ITCH, KCND3, KCNK7, KCNMA1, KERA, KIDINS220, KRT31,
KRT38, LAMB4, LAX1, MEAK7, MELK, NMT1, NPM1, NPM3, NR3C1, NRG1, OLFML2B, OPLAH, OXA1L, P4HTM, PDLIM4, PHGDH, POLD4, PREPL, PSG3, PTK2B, PTMA, PTPN21, RAB11B, RFPL2, SMC1A,
TADA3, TP53BP2, TRAM2, XPO7, ZNF329, ZNF33B

Down-regulated or lower (45):
- B9D2 (B9 domain containing 2)
- HBB (hemoglobin subunit beta)
- DLEC1 (DLEC1 cilia and flagella associated protein)
- FAM120A (family with sequence similarity 120 member A)
- C10orf95 (chromosome 10 open reading frame 95)
- ADSS2 (adenylosuccinate synthase 2)
- LILRB3 (leukocyte immunoglobulin like receptor B3)
- BEX4 (brain expressed X-linked 4)
- LDAH (lipid droplet associated hydrolase)
- ADAR (adenosine deaminase RNA specific)
- AGXT (alanine--glyoxylate aminotransferase)
- NALF2 (NALCN channel auxiliary factor 2)
- CRELD1 (CRELD disulfide isomerase 1)
- CCDC40 (coiled-coil domain 40 molecular ruler complex subunit)
- ITGB5 (integrin subunit beta 5)
- CCDC33 (coiled-coil domain containing 33)
- MBD3 (methyl-CpG binding domain protein 3)
- EAF2 (ELL associated factor 2)
- ARHGAP33 (Rho GTPase activating protein 33)
- BBIP1 (BBSome interacting protein 1)
- LIMK2 (LIM domain kinase 2)
- GNAT1 (G protein subunit alpha transducin 1)
- CDC42BPA (CDC42 binding protein kinase alpha)
- TBPL1 (TATA-box binding protein like 1)
- DICER1 (dicer 1, ribonuclease III)
- EIF5A (eukaryotic translation initiation factor 5A)
- DPY19L2P2 (DPY19L2 pseudogene 2)
- PPFIBP2 (PPFIB scaffold protein 2)
- CLEC7A (C-type lectin domain containing 7A)
- FOXG1 (forkhead box G1)
- MFNG (MFNG O-fucosylpeptide 3-beta-N-acetylglucosaminyltransferase)
- LINC00574 (long independently transcribed non-coding RNA 574)
- KNOP1 (lysine rich nucleolar protein 1)
- CNOT6 (CCR4-NOT transcription complex subunit 6)
- BZW1 (basic leucine zipper and W2 domains 1)
- HPCAL4 (hippocalcin like 4)
- IL22RA1 (interleukin 22 receptor subunit alpha 1)
- SKP1 (S-phase kinase associated protein 1)
- ATP8A1 (ATPase phospholipid transporting 8A1)
- CLDN7 (claudin 7)
- ADGRE5 (adhesion G protein-coupled receptor E5)
- DNPH1 (2'-deoxynucleoside 5'-phosphate N-hydrolase 1)
- CD7 (CD7 molecule)
- RASGRF1 (Ras protein specific guanine nucleotide releasing factor 1)
- BAD (BCL2 associated agonist of cell death)

Gene set: CPC014 PC3 6H-b3063-10.0
